# STC1 Embryonic fibroblasts Knockout GSE47395

Organism: Mus musculus
Source: Enrichr library RNA-Seq Disease Gene and Drug Signatures from GEO
Set type: genes differentially expressed between conditions of a GEO RNA-seq study
Resource: http://www.ncbi.nlm.nih.gov/geo/

Up-regulated or higher (499):
Lamp1 Nrp2 Oaf Zyx Axl Kif1a Tgfbr3 Sox4 Ugdh Cd81 Rps10 Psap Prdx2 Dpy19l1 Fth1 Srxn1 Rps2 Plpp3 Ereg Pkm Nid1 Sidt2 Rhoc Ahnak2 Man1a
Gng12 Arhgef17 Cdk4 Ddb1 Anxa1 Prrx1 Gpc1 Plk2 Frmd8 Lgals3bp Tpt1-ps3 Ifi44 Itpripl2 Ltbp3 Rusc2 Zswim8 Tapbp Mmp14 Ifit3 Stom Sulf2 Napa Ywhaq Ldha Furin
Ero1a Gpi1 Sdc3 Dstn Ctsa Fosl2 Trim30a Rpl24 Got2 Degs1 Ifit1 Sdc1 Trip12 Rigi Capns1 Eif2ak2 Ppt1 Aldoa Nlgn2 Map1a Anxa5 Gsn Washc5 Atp6v1a Ext1
Canx Mfge8 Gaa Akr1b1 Mmp3 Igfbp3 Clic1 Gm28661 Fn1 Pebp1 Cxcl5 Igfbp7 Slc39a7 Ccn1 Rps3 Ddx24 Pros1 Itm2b Ecm1 Cited2 Lif Rps15a Lrig1 Timp2 Penk
Nedd4 Kif1c Cdkn1a Serinc1 Washc2 Steap2 Ier3 Gstp1 Ipo5 Spp1 Grina Slc38a10 Abl1 Ctxnd1 Ptprk Ifit3b Vegfa Pdpn Odc1 Gclc Isg15 Cfl1 Iigp1 Mmp10 Slc4a2
Piezo1 Ywhag Ankrd17 Eif4g1 P4ha2 Mgat4b Ctnnb1 Ak1 Prrc2c H2-K1 Eef2 Rplp1 Aebp1 Nqo1 Dio2 Rgs16 Ppp2r1a Prdx6 Gabarap Vps35 Gm10359 Asah1 Slc20a2 Mmp13 Bax
Vdac2 Abhd4 Pcyox1 Abcc1 Cdkn2a Tpi1 Ubb Cyb5r3 Tmem63b Txnrd1 Il6 Cdc37 Cp Map4k4 Glrx Akt1 Aco2 Pfkl Rps28 Eno1 Csde1 Rbpj Cpt1a Atrn Rpsa
Cttn Gbp6 Antxr1 Lrrc8d Supt5 Noct Nme2 Cltc Pcdhgc3 Tnfrsf10b Selenow Rnf11 Rps26 Psmd8 Exoc4 Ptges Bin1 Mdh2 Gys1 Vat1 Prdx5 Prkcsh Stip1 Stat2 App
Tgoln1 Extl3 Gm7336 Calm3 Nfkbiz Ptgs2 Laptm4b Tmem59 Cdc42bpg Sqstm1 Gvin1 Rack1 Ly6e Pgrmc1 Cgnl1 Dnajb6 Sat1 Arf1 Sema3c Plod2 Ifitm3 Gbp2 S100a6 Id3 Cnbp
Shc1 Tmsb10 Prdx1 Agrn Hk1 Bst2 Sipa1l1 Gm8113 Npc2 Hspa9 Zwint Csnk1a1 AC149090 Slc25a3 Pgk1 Psmd2 Gm7536 Fat1 Nfe2l1 Nucb1 Plxna1 Pbx1 Mxra8 Akr1a1 Rtn4
Pla2g4a Pld3 Pgam1 Mprip Mt1 Slc39a6 P4ha1 Nisch Hif1a Gvin2 G6pdx Lamp2 Dcn Rpl19 Sptbn1 Maoa Slc7a11 Ifitm2 Hspa8 Dst Slc6a8 Uba1 Nos2 Ptgs1 Laptm4a
Prrc2a Igfbp5 Slc48a1 Ptx3 Msn H2-Q4 Egln3 Tnpo2 Arl4c Errfi1 Atp6v1g1 Nomo1 Phlda1 Lrp1 Glg1 Arhgef12 Fgfr1 Nadk Itgb5 Nckap1 Tnc Mrc2 Pml Carhsp1 Ccl7
Cd34 Fgf7 Procr Gnb1 Lcn2 Hmga1 Rapgef1 Mfsd1 Vcp Grem1 Amotl1 Ddost Irf7 Map1lc3b Atp5f1a Ubr5 Helz2 Tmem176a Niban2 Dcbld2 Atxn10 Eef1g Aff4 Usp18 Tpp1
Thbd LHFP Cxcl10 Hmox1 Pgm2 H2-D1 Tubb6 Bnip3 Bsg Vcan Gja1 Mpp1 Mcpt8 Arhgap35 Ankfy1 Nr4a1 Ccbe1 Tpt1 Ephx1 Flnb Prpf8 Plxnb2 Serpina3g Prrc2b Arf3
Rps18 Mapk6 Prkar1a Peak1 Raph1 Saa3 Enah Nbr1 Selenon Ubr4 Peg3 Gm12191 Lamb1 Atp1a1 Dync1h1 Prl2c2 Vmp1 Wbp1l Vcam1 Actg1 Mmp12 Pabpc1 Jak1 Slc16a3 Stat3
Tnfrsf23 Mast4 Oasl2 Slc25a37 Itm2c Gla Ubc Tcn2 Bnip3l Gns Rps19 Cd47 Fam162a Stat1 Hdlbp Rpl9 Il1rl1 Ccng1 Cep170b Tm4sf1 Gba1 Pls3 Susd6 Sh3pxd2b Il1rap
Irgm1 Inf2 RP24-560O24 Mlec Eif5a Pcdh7 Lars2 Ass1 Uba52rt H2-T22 Gpx1 Csf1 Ctsl Tulp4 Rai14 Pdia3 Nkain1 Pfn2 Mdm2 Tmem184b Rpl26 Hmga2 Mgst1 Glmp Pam
Ube2l6 Slit2 Ftl1 Hk2 Atp6ap1 Gm12671 Serpine2 Cyp1b1 Trp53inp1 Ampd3 Mt2 Gpx4 Chd4 Wipi2 Tle5 Nfe2l2 Esd C1s1 Tnfaip2 Pakap Itgb1 Hsp90aa1 Ptprs Atp6v0d1 Elk3
Rnf213 Huwe1 Epb41l3 Pgd Cndp2 Btg1 Alcam Slc2a1 GM15662 Gnas Cpe Impact Cd24a Cd63 Tor1aip2 Igf2r Rps15 Egr1 Tmem176b Capzb Cxcl1 Atp5f1b Rplp0 Hspa4 Adar
Mroh1 Rplp2 Ptpn14 F3 Map2k1 B2m Gapdh Sh3pxd2a Mtpn Hsp90ab1 Emilin1 Rpl13a Ccl2 Arhgdib Rpl41 Mif Gsto1 Gtf3c1 Ccnd2 Plin2 Mmp2 9530068E07Rik Rpl6 C3

Down-regulated or lower (498):
Abhd12, AC152063, Acly, Acta1, Acta2, Actb, Actg2, Actr3, Adam12, Adam8, Adamts1, Adamts2, Adamts5, Adcy7, Adgre1, Ahnak, Akap12, Aldh18a1, Aldh1l2, Alox5ap, Amotl2, Anapc5, Anln, Anp32b, Anpep,
Anxa3, Anxa8, Ap2a2, Apobec1, Apobr, Apoe, Aqp1, Arap1, Arhgap19, Arhgap30, Arhgap31, Arhgap45, Arhgap5, Arpc1b, Arrb2, Asns, Aspn, Atad2, Atf4, Atf5, Atl3, Atrx, Basp1, BC005537, Bcat1,
Bcl2a1b, Bgn, Bicc1, Bmp1, C1qa, C1qb, C1qc, C1qtnf3, C3ar1, C5ar1, Cadm1, Capg, Cav1, Cavin1, Cavin2, Cbx5, Ccdc80, Ccl11, Ccl9, Ccn2, Ccn4, Ccn5, Ccna2, Ccnb1, Cd109,
Cd14, Cd180, Cd248, Cd300c2, Cd300lb, Cd48, Cd53, Cd68, Cd72, Cd84, Cd9, Cd93, Cdh3, Cdk1, Celf2, Cenpe, Cenpf, Cerk, Cfh, Cfp, Ckb, Clec12a, Clec4d, Clic4, Cnn1,
Cnn2, Col11a1, Col12a1, Col16a1, Col1a1, Col1a2, Col3a1, Col4a2, Col5a1, Col5a2, Col6a1, Col6a2, Col6a3, Col7a1, Coro1a, Coro1c, Cotl1, Crabp1, Creg1, Csf1r, Csf2rb, Csf2rb2, Cspg4, Csrp1, Cthrc1,
Ctla2b, Ctsb, Ctsc, Ctsd, Ctss, Cxcl12, Cxcr4, Cyb5r1, Cyba, Cybb, Cyp51, Cyth4, Dab2, Dazap2, Ddr2, Ddx5, Dek, Des, Dgkz, Dhcr24, Dlc1, Dmxl1, Dnmt1, Dock2, Dock8,
Eef1a1, Efhd2, Ehd2, Ehd4, Emilin2, Emp1, Emp3, Entpd1, Epb41l2, Eprs1, Erp29, Esyt1, Evi2a, Evi2b, F2r, Fabp5, Fads2, Fads3, Fam111a, Fam114a1, Far1, Fbln2, Fbln5, Fbn1, Fbn2,
Fcer1g, Fcgr2b, Fcgr3, Fcrl2, Fdps, Fermt3, Fes, Fhl1, Flna, Fmnl1, Fmod, Fnbp1, Frmd6, Fstl1, Fus, Fxyd5, Fyb1, Gadd45g, Galnt17, Galnt18, Galnt2, Gas6, Glce, Glud1, Gm29216,
Gna12, Golim4, Gpnmb, Gpr137b, Grb10, Grn, Gusb, H2az1, Hacd4, Hcls1, Heatr5a, Hgsnat, Hk3, Hmgb1, Hmgb2, Hmgcr, Hmgcs1, Hmgn2, Hnrnpa1, Hnrnpa2b1, Hnrnph1, Hpgds, Hspa5, Hspg2, Iars1,
Id2, Idi1, Igf1, Igf2, Il10rb, Il4ra, Il6st, Inpp5d, Insig1, Iqgap1, Irf5, Itga11, Itga6, Itgam, Itgb2, Itm2a, Itsn1, Kctd12, Kif11, Kif20a, Kif26b, Kpna2, Laptm5, Lars1, Lasp1,
Lat2, Lbh, Lcp1, Ldlr, Lgals3, Lgmn, Lilrb4b, Lilrb4a, Lims1, Lipa, Lmod1, Lox, Loxl1, Loxl2, Loxl3, Lpl, Lpxn, Lrrc15, Lrrc17, Lrrc32, Lsp1, Lss, Ltbp2, Lum, Lyn,
Lyz2, Maf, Mafb, Man2a1, Man2b1, Mbnl1, Mbnl2, Mcam, Mcm3, Mcm5, Mcm6, Medag, Metrnl, Mfap5, Mfsd12, Mki67, Mob1a, Mpeg1, Mrc1, Ms4a6c, Ms4a6d, Ms4a7, Msmo1, Msr1, Msrb3,
mt-Atp6, mt-Atp8, mt-Co1, mt-Co2, mt-Co3, mt-Cytb, mt-Nd1, mt-Nd2, mt-Nd4, mt-Nd4l, mt-Nd5, mt-Nd6, Mthfd2, Mtss1, Myadm, Myh10, Myh9, Myl6, Myl9, Mylk, Myo1e, Myo1f, Nars1, Ncam1, Ncapd2,
Ncapg2, Nceh1, Ncf1, Ncf2, Nckap1l, Ncor2, Nfam1, Niban1, Nop58, Npm1, Nrp1, Nrros, Nsd2, Nt5dc2, Nucleolin, Nxpe5, Ogn, Osbpl8, Oxr1, P2ry6, P4ha3, Parp1, Pbrm1, Pck2, Pcna,
Pdgfrb, Pdxk, Pfn1, Phgdh, Pik3ap1, Pik3r5, Pirb, Pla2g15, Pld4, Plek, Plp2, Plpp1, Plxnc1, Pmp22, Postn, Prc1, Prex1, Prss23, Psat1, Ptbp3, Ptk2b, Ptma, Ptms, Ptn, Ptpn1,
Ptpn6, Ptprc, Ptprj, Qki, Rab3il1, Rab7b, Rab8b, Rac2, Racgap1, Ranbp2, Rap2a, Rassf2, Rassf4, Rbm3, Rcn3, Rnasel, Rnf13, Rnf150, Rock1, Rock2, Rpl30, Rrm1, Rsu1, S100a4, S1pr3,
Sacs, Samhd1, Sash1, Scd1, Scd2, Sdcbp, Selenop, Sema4d, Serbp1, Serpine1, Serpinf1, Serpinh1, Sfpq, Sfrp1, Sh3bgrl, Sh3bp2, Shmt2, Sirpa, Skap2, Slc15a3, Slc1a5, Slc37a2, Slc43a2, Slc6a6, Slc7a1,
Slc7a5, Slc7a8, Slit3, Smc1a, Smc2, Smc4, Smc6, Smoc2, Smpdl3a, Smtn, Snx2, Snx5, Sorcs2, Sparc, Spi1, Sqle, Srebf2, Srsf1, Srsf2, Srsf3, Srsf6, Stab1, Svep1, Syk, Syncrip,
Syt13, Tagln, Tagln2, Tars1, Tfpi, Tgfb3, Tgfbi, Tgfbr1, Tgfbr2, Thbs1, Thbs2, Thy1, Timp3, Tln2, Tlr13, Tlr8, Tmem106a, Tmem123, Tmpo, Tmsb4x, Tnk2, Tnmd, Tns1, Top2a, Tpd52,
Tpm1, Tpm2, Tpr, Tpx2, Trem2, Trpv2, Tuba1a, Tuba1b, Tubb3, Tyrobp, Ucp2, Unc93b1, Vav1, Vcl, Vim, Vsir, Vwa5a, Wfdc17, Wipf1, Wwp1, Xpot, Ywhah, Zeb2

Study: GSE47395
